YAF2
Homo sapiens, Harmonizome dataset CM4AI KOLF21J CRISPRi Gene Perturbation Atlas

YY1 associated factor 2. The protein encoded by this gene interacts with YY1, a zinc finger protein involved in negative regulation of muscle-restricted genes. This gene product itself contains a single N-terminal C2-X10-C2 zinc finger, and in contrast to YY1, is up-regulated during myogenic differentiation. It also facilitates proteolytic cleavage of YY1 by the calcium- activated protease, m-calpain, suggesting a mechanism by which this protein antagonizes the negative effect of YY1. Multiple alternatively spliced transcript variants have been found for this gene. [provided by RefSeq, Jul 2010] (NCBI Entrez Gene Database, 10138)

Set type: gene perturbation
Association: gene-gene perturbation associations by differential expression of gene A following perturbation of gene B
Measurement: gene expression by RNA-seq

Increased expression (254):
TACSTD2, OC90, C9, MS4A15, HTR1B, CLDN5, APOL6, CD200R1, NXPE1, EPN3, NOD2, TBXA2R, KISS1, SCRT2, FFAR4, ACTR3C, OR4D2, MUC6, SGCG, KIF1C-AS1, INHBC, IQCN, SEL1L2, EDN1, IGFBP7,
LGALS9, CAPS, ARHGAP20, PARP10, CELA3B, MAGEA2, MGAM2, FAM167A, RNF133, CYP2E1, OR10A4, AZGP1, SLC26A1, SERPINA10, TNNI1, TMEM151A, OR2AG1, HBM, OXT, TAS2R13, TAS2R19, AVP, MRC1, MYL4, SLC22A7,
OR56A5, GNRH2, C9orf152, THRSP, ZNF560, BMP8A, OLIG1, GYPB, ZNF556, GPR21, SPINT3, FHL5, BIRC3, KIAA1755, SPATA31H1, OR1C1, TREX2, RAB38, FCMR, ABCA9, GATA1, KL, ZG16B, LTK, ASZ1,
TAF9B, FMO1, CIROZ, FAM237A, LOC124903372, GREP1, C20orf204, TMEM225B, ELOA2, CCN6, HTD2, SPATS1, ELOVL3, ABCB11, GPR85, LGALS7B, CLDN2, CLDN9, CAPN14, TBX20, SCARA5, MS4A6E, TARP, TMEM212, MYBPHL,
IRF8, CD48, OR51B2, LRRC73, PLEK2, OOSP1, SAA1, PGLYRP2, MYOT, AWAT1, OR11A1, OR2AT4, CBLN3, UCN, FCN1, DGCR6, TAS2R50, KLF2, SLC32A1, HMGCS2, KCNF1, HTR1E, TRIM50, ENTPD3, NUPR1,
ANKRD60, CPSF4L, CPZ, NPPA, ABCG8, SHOX2, MRLN, CST1, SYNE3, AQP7, CYP2C18, CXCR2, BCO1, VWA7, CRHBP, LYZ, CA5A, SLC38A3, MOBP, KCNA1, KCNA7, MGP, STRC, LRRC24, GSTA2,
NT5DC4, TEKT5, KLK11, EGR2, TEX12, CFAP47, LRTM2, UTS2R, OCM, FGA, AICDA, CRTAM, XCR1, TSKS, EPHB3, STOML3, MMP19, CLCA4, TRPM8, CD8A, DUOXA1, ABCD2, SSX3, MSLN, SPNS3,
TGM3, MYLK2, TGM5, AMPD1, FUT5, FXYD3, DMTN, CYP2C19, CTAG2, PRRX1, MAGEB17, IL23R, GPR18, REC114, RAB9B, NFATC2IP, SLC38A5, AK9, GPR176, WRNIP1, OXCT1, CA3, MTMR10, ABCC8, ENTREP2,
NPTXR, GTF2B, C18orf54, RUVBL1, RAB1B, TUBD1, ZNF451, KANSL1L, MACIR, GALNTL6, PFN4, SLC35A2, COG4, WDR93, GREM1, ASCL5, ZFAND4, IKBKG, AQP3, GRIP1, MRPS24, AKTIP, PEDS1, MAP1LC3A, EPB41L1,
FAM149A, SCYL2, ZNF586, ARHGAP32, EHD3, DDX27, PNPO, CYP2U1, GPCPD1, ZFX, PKHD1, PTRHD1, NOPCHAP1, FIGN, ZIC2, FMNL3, RAB11B, HAVCR2, FAM13C, ZBTB33, TMPO, XTBD1, SCGB2B2, GSK3B, COL9A1,
MORN4, MACROH2A2, CHRNA7, SAFB

Decreased expression (135):
GPR68, SCN7A, ASCL3, HHIP, TPTE2, LINC02560, TMEM88, PTH, AMDHD1, ASB18, FGF14, ACSM1, GNG8, LOXL4, C17orf107, CLDN16, RANBP1, PRSS21, AGTR1, SYCP1, UNC13C, KCNJ4, FAM90A1, HHEX, RSPO3,
COX7A1, UBE2K, IL15RA, RAB24, TNFRSF18, TMC3, RAG2, ALKAL1, PCDHAC1, GBX1, CFAP91, PLAAT4, H2BC17, TMEFF1, LOC124903233, CTAGE9, ACSBG2, SLC6A20, UPK2, A1BG, TIMM17B, METTL8, ZCCHC17, FAM217B, ZNF548,
POGLUT1, TMEM221, ZSCAN16, HMGXB4, PPAN, SMAD5, ARL6IP1, ITPKB, CEP89, SLC17A5, VSTM2B, TRIM17, ARMCX6, CRHR2, AK3, TULP2, THEM6, CFAP44, AZIN1, COA7, CMTM8, NOCT, KRT19, FBLN5, CARMIL3,
CERS3, MRPL21, PITPNM1, HBQ1, WDR91, TAX1BP1, TMEM161B, SPRY1, TEX10, RMI1, BTBD2, ZNF280D, PDE6B, ICAM1, GSG1, MYH2, ABLIM3, NCAM2, EML1, RPS17, DDRGK1, TAFA2, DLAT, EEF2KMT, AMPD3,
PPP2R2A, SSPN, NDUFA9, TTC31, WBP11, ACSS3, ZFYVE16, CELA2B, EIF4E3, PCSK1N, SNRNP27, PRKAA2, PIK3C2B, TDRD1, CTBP2, ATP5ME, ZNRF1, LRRTM3, BIN3, ACY1, ZFHX4, TENT4A, HNRNPL, ABCC6, ASAP2,
PHPT1, OSGIN2, HPRT1, CFAP36, LRRC9, EIF4G2, ST8SIA3, SYT9, TGFBR3L, ARL14EP
